Organism: Mus musculus (genes given as human orthologs)
Source: Harmonizome dataset RummaGEO Gene Perturbation Signatures
Set type: gene perturbation
Association: gene-gene perturbation associations by differential expression of genes across RNA-seq samples from NCBI GEO
Measurement: gene expression by RNA-seq

Increased expression (900):
ABCG2, ABHD12, ABHD2, ABI2, ABTB2, ACAN, ACAP3, ACKR3, ADAM12, ADAMTS14, ADARB2, ADCY5, ADGRL3, ADGRV1, ADM, ADORA1, AFAP1L2, AFF2, AGAP2, AGFG1, AJAP1, AKAP12, AKAP13, ALDH1L2, AMPD3,
AMZ1, ANGPTL1, ANK1, ANKRD11, ANKRD34B, ANKS1B, ANO2, ANO3, APCDD1, ARFGEF3, ARHGAP20, ARHGAP31, ARHGAP35, ARL15, ARL2BP, ARL4A, ARMCX4, ARMH4, ARPP21, ARSB, ARVCF, ASIC1, ASIC4, ASNS, ASTN2,
ATCAY, ATP1A3, ATP2B1, ATP2B3, ATP2B4, ATP4A, ATP8A2, B3GALNT1, B3GAT1, B3GAT2, B3GNT7, B4GALNT4, B4GALT2, BAIAP2, BASP1, BCAT1, BCL6B, BEND4, BEX2, BEX4, BLVRA, BMP4, BRINP1, BRINP3, C11orf96,
C14orf132, C1orf21, C1QL1, C1QL2, C1QL3, C1QTNF2, C1QTNF4, C1QTNF6, C2orf80, CA4, CACNA1A, CACNA1C, CACNA1E, CACNA1G, CACNA2D1, CACNB4, CACNG4, CACNG5, CADM3, CADPS, CALB2, CALCRL, CALY, CAMK2B, CAMSAP3,
CAMTA1, CARNMT1, CASK, CASKIN2, CASTOR2, CAV1, CCBE1, CCDC112, CCDC134, CCDC149, CCDC38, CCDC92B, CCN2, CCND1, CCSER1, CD200, CD276, CD3G, CD70, CD9, CDC42EP5, CDC7, CDH13, CDH18, CDH6,
CDKL5, CDO1, CELF1, CELF3, CERS4, CERS6, CFAP20, CHADL, CHD5, CHGA, CHGB, CHIC2, CHL1, CHRM1, CHRM2, CHRNA4, CHST11, CHST15, CHST3, CHTOP, CILP2, CIT, CKAP2L, CLSTN1, CLVS2,
CMTM4, CNOT2, CNTN1, CNTN6, COBL, COL12A1, COL18A1, COL3A1, COL8A2, COL9A2, CP, CPNE8, CPXM1, CRACD, CREB5, CREBRF, CREG2, CSMD1, CSMD2, CSMD3, CSNK1D, CSPG4, CTNNA2, CTTNBP2NL, CX3CL1,
CXADR, CYFIP2, CYGB, CYP26B1, CYRIA, CYYR1, DACT1, DCC, DCN, DCX, DDX25, DENND2A, DENND2C, DGKH, DISP2, DLL1, DLL3, DMRTA1, DMRTB1, DNAH5, DNAH6, DNAL4, DNER, DNMT1, DOCK9,
DOK6, DPP10, DPP6, DPYD, DPYSL3, DRAM1, DRC1, DRD5, DSCAM, DSCAML1, DSEL, DUSP8, DYNLL1, DYRK1B, E2F8, EBF1, EBF4, EDN3, EDNRB, EEIG2, EHD3, ELAVL4, ELFN1, ELFN2, EMID1,
EML4, EML5, ENC1, ENTREP2, EPB41, EPHB6, EPHX4, EPN2, ERBB4, ETS1, EVI5L, F2R, FAM114A1, FAM131B, FAM169A, FAM180A, FAM3C, FAM53C, FAM78B, FAM89A, FAXC, FBLN7, FBN1, FBN2, FCHSD2,
FGF12, FIGN, FIP1L1, FKBP5, FLRT3, FNBP1L, FNDC1, FNDC3A, FOXD1, FOXS1, FRMD7, FRY, FRZB, FSCN2, FSD1L, FSTL5, FXYD6, GABPB1, GABRA1, GABRA3, GABRB2, GABRB3, GABRQ, GAD1, GALNT10,
GALNT13, GALNT3, GDAP1, GFRA2, GJC3, GLCE, GLS, GM2A, GMDS, GNAL, GNB4, GNG2, GNG3, GNG4, GPC1, GPCPD1, GPR161, GPR17, GPR176, GPR85, GPRASP1, GPRIN1, GPSM2, GPT2, GRHL2,
GRIA3, GRIA4, GRID1, GRIK1, GRIK3, GRIK4, GRIN2D, GRIN3A, GRM5, GSG1L, GSX1, GUCY2F, HAP1, HAS2, HCAR1, HCN4, HCRTR1, HIP1, HNRNPR, HSPG2, HTR5A, HUNK, ICA1, ICA1L, IGF2,
IGFBP3, IGSF10, IGSF21, IGSF9B, IL17D, IL1RAPL1, IL2RG, IL6R, INA, INMT, INPP4B, IQGAP2, IRF1, IRX1, IRX6, ISYNA1, ITGA8, ITGA9, ITIH2, ITM2A, JAKMIP2, JAZF1, KANK1, KCNB1, KCNB2,
KCNC3, KCND2, KCND3, KCNG2, KCNH2, KCNH5, KCNH8, KCNIP3, KCNK10, KCNMA1, KCNQ2, KCNT2, KDM7A, KHDRBS2, KIAA1549, KIF3A, KLC3, KLF2, KLF8, KLHL13, KRR1, L1CAM, LAMA1, LAMA4, LAMC1,
LARGE1, LBH, LBR, LDB2, LGI2, LGR5, LHFPL3, LHFPL4, LIMA1, LIMS2, LINGO1, LINGO3, LMO3, LNX1, LOC728392, LONRF2, LPCAT1, LPCAT2, LRCH1, LRFN5, LRP1, LRP1B, LRP3, LRRC4, LRRC4C,
LRRFIP1, LRRN1, LRRN2, LRRN3, LRRTM1, LRRTM2, LRRTM3, LRRTM4, LSM1, LSM11, LTBP4, LYPD1, MACROH2A2, MADD, MAF, MAGED1, MAGEE2, MAMLD1, MANEAL, MAP2, MAP3K1, MAP3K7CL, MAP3K9, MAPK8IP2, MARCHF1,
MARCKS, MARCKSL1, MARK1, MAST2, MATK, MATN4, MB21D2, MC4R, MCF2, MCF2L, MCM2, MCM7, MED9, MEGF11, MEGF9, MEX3A, MEX3B, MEX3D, MGAT4A, MGAT5B, MINAR2, MKI67, MMP15, MMP16, MMP17,
MMP2, MORF4L2, MPZL1, MSRB3, MYADM, MYCL, MYLIP, MYO16, MYO5A, MYT1L, NALCN, NALF1, NANOS1, NANOS3, NAP1L2, NAV1, NAV3, NCALD, NCAM2, NCAPG, NCCRP1, NCEH1, NCKAP1, NECTIN4, NELL2,
NETO1, NETO2, NEU4, NEXMIF, NFATC1, NFATC2, NHSL3, NKD2, NLGN1, NLGN2, NLGN3, NMNAT2, NOL11, NOS2, NOVA1, NPTX2, NRG1, NRG3, NRXN2, NRXN3, NSD2, NSG1, NSG2, NTN1, NTRK3,
NUP210, NXPH1, OLFM2, OLIG1, OLIG2, OPCML, OPRL1, OSR2, OSTF1, P2RX7, P2RY1, P3H2, PACS1, PAK3, PAK6, PANX1, PAQR9, PARP1, PCBP3, PCDH11X, PCDH15, PCDHA1, PCDHA10, PCDHA12, PCDHA5,
PCDHA9, PCF11, PCGF2, PCP4, PCSK2, PCSK5, PCYT1B, PDE10A, PDE2A, PDE3A, PDGFRA, PDXP, PDZD2, PDZRN4, PELI1, PGCKA1, PHF6, PHLDA1, PID1, PIK3CB, PIK3CD, PIP5K1B, PKIA, PKMYT1, PKNOX2,
PLAAT1, PLEKHA2, PLEKHA6, PLK5, PLPP4, PLPPR1, PLPPR4, PLPPR5, PLXNA2, PLXNA3, PLXND1, PMEPA1, PNMA1, PNMA8A, PNMA8B, PODXL2, POF1B, POGZ, POLG, POU6F1, PPFIA2, PPFIBP1, PPM1L, PPP1R14C, PPP2R2A,
PPP4R4, PRDM11, PRKAR2B, PRKCB, PRKCH, PRKCQ, PRKG1, PRKG2, PRKX, PROS1, PRRG3, PRRT3, PRRT4, PRSS48, PRUNE2, PSIP1, PTBP3, PTER, PTGFRN, PTGS2, PTPRE, PTPRJ, PTPRN, PTPRN2, PTPRO,
PTPRR, PTPRS, PTPRU, PTPRZ1, PUM2, PXDC1, PXYLP1, QPCT, RAB19, RAB38, RAB8B, RABGAP1L, RAD51AP2, RALYL, RAP1GAP, RAPGEF2, RAPGEF5, RAPH1, RASGRF1, RCN1, REEP1, REEP2, REPS2, REV3L, RFX1,
RGS4, RGS9, RIPOR1, RIPPLY2, RIT2, RLBP1, RNASEH2B, RNF144B, RNF216, RNF43, ROBO1, RPL5, RPRM, RPS6KA3, RSPH4A, RTL1, RTN1, RTN4RL1, RUSC1, RYR2, RYR3, SAMD12, SAPCD1, SCEL, SCG5,
SCN1A, SCN2A, SCN3A, SDC3, SDK1, SEC22C, SELENOH, SEMA3D, SEMA3E, SEMA4F, SEMA5A, SEMA5B, SEPTIN3, SERINC2, SERPINE1, SERPING1, SERTAD4, SESTD1, SEZ6, SEZ6L, SGCD, SGCZ, SGSM1, SH3BP4, SH3D19,
SH3GL2, SHC2, SHC4, SHISA6, SHISA7, SIAH3, SIPA1L2, SIRAL2, SKI, SLC13A4, SLC16A12, SLC16A13, SLC16A14, SLC1A1, SLC1A6, SLC22A17, SLC22A3, SLC27A3, SLC2A3, SLC35F1, SLC35F2, SLC41A2, SLC44A5, SLC45A1, SLC45A4,
SLC4A10, SLC4A7, SLC66A2, SLC6A13, SLC6A15, SLC6A19, SLC6A3, SLC8A2, SLC8A3, SLC9A7, SLCO2A1, SLFNL1, SLIT2, SLITRK1, SLITRK3, SLITRK4, SLITRK5, SLITRK6, SLPI, SMARCA1, SMIM18, SMIM32, SMOC1, SNAP91, SNTG1,
SNX22, SORCS3, SOWAHA, SOWAHC, SOX6, SPATA13, SPATS2L, SPG21, SPIRE2, SPOCK2, SPON1, SPP1, SPPL2B, SPRN, SPRY1, SPTAN1, SPTBN4, SSH2, SSTR1, ST3GAL6, ST6GAL2, ST8SIA1, ST8SIA3, STARD9, STAT3,
STEAP2, STIM2, STK10, STK32A, STK4, STMN3, STOX1, STRN4, SULF1, SULF2, SULT4A1, SUSD4, SUSD5, SVIL, SYN2, SYNGR3, SYNJ1, SYT14, SYT16, SYT4, SYT6, SYT9, TACC2, TAFA1, TAFA2,
TAFA4, TAGLN2, TANC1, TANC2, TBC1D1, TBC1D24, TBPL1, TBX18, TCEAL5, TCF19, TEDC1, TENM1, TES, TESK1, TGFA, TGFB1I1, THBS1, TLCD3B, TLN2, TLR5, TM6SF1, TMEM100, TMEM108, TMEM132B, TMEM132C,
TMEM132D, TMEM132E, TMEM158, TMEM163, TMEM169, TMEM178A, TMEM179, TMEM181, TMEM196, TMEM200B, TMEM229B, TMEM255A, TMEM255B, TMEM26, TMEM263, TMEM266, TMEM273, TMEM59L, TMEM64, TMEM8B, TMPRSS3, TMX4, TNFRSF21, TNPO1, TNR,
TNRC18, TOX3, TP53I11, TPM1, TRAF4, TRAFD1, TRIB1, TRIM28, TRIM32, TRIM62, TRIM67, TRIO, TRNP1, TRO, TRPC3, TRPC5, TSHZ3, TSPAN13, TSPAN6, TSPYL1, TTBK2, TTC3, TTC9, TUB, TUT4,
UBALD2, UBE2QL1, UBFD1, UBXN8, UCHL1, UGCG, UGDH, UNC13A, UNC5A, UNC5C, UNC79, UNC80, USP13, USP15, USP16, USP24, USP27X, VAT1L, VAV2, VCAN, VLDLR, VOPP1, VSNL1, VSTM2A, VSTM2B,
VXN, WAC, WNT4, XKR4, XYLT1, YBX2, YPEL4, ZBTB34, ZBTB49, ZC3HAV1, ZC3HAV1L, ZDHHC15, ZDHHC2, ZDHHC22, ZFP37, ZKSCAN1, ZNF451, ZNF462, ZNF488, ZNF503, ZNF711, ZNF853, ZPBP, ZSCAN18, ZSWIM5

Decreased expression (674):
ABHD4, CRAT, IVD, DMAC2, SLC25A35, CHI3L1, MYH7B, SLC2A10, EGFR, ACSF2, PBXIP1, SEPTIN11, AQP4, ASRGL1, RGS20, AMOT, HSD11B1, PIP4P1, NR1D1, GABRG1, DHRS7, GRAMD4, PON2, VPS13D, TST,
TPRKB, DHCR7, MFN1, FTH1, SLC7A2, AXL, SARDH, PC, CHST10, FAM184A, NTM, PRXL2A, SYNE1, ITIH3, ACADM, SOX9, QDPR, SLC38A3, ADCY2, CYP4V2, SORL1, TMEM44, NT5C2, BAALC, NLN,
PLEKHB1, PHYH, PRDM16, AK3, GAREM2, SLC7A10, PAQR6, EGFL6, DAAM2, ZIC2, SLC41A1, CR1L, GCAT, STXBP3, MYOC, PGM1, OPLAH, GPRC5B, FREM1, FGFR1, POLR2M, TECR, DDIT4L, RDH5, ATP5MK,
ANKS1A, IKBIP, PXMP4, LRRC27, ARID5A, SCARA3, CS, ALDH5A1, SUCLG2, SHISA4, HORMAD2, MT3, BMP2K, SMPDL3A, KIAA2012, ABCD2, CCDC141, SFXN5, HOPX, RRAS, LDHB, BAG1, ITGA6, LAPTM4A, GMNN,
KIF21A, BCO2, VCAM1, HADH, VCL, IGSF3, OTC, MBP, MLC1, SLC25A3, GLIS3, OTX1, SMPD1, GABRB1, ALDH6A1, ALDH9A1, TBC1D10A, PAQR8, NPAS2, TDO2, SQLE, BTG2, AHCYL2, CCNL1, PLXNB1,
FAM186A, PKD2L1, ENTREP1, AOX1, FBXO2, DENND4C, PPARGC1A, MBD2, MFGE8, CAMK2G, ALDH7A1, CYB561D1, G6PD, LRRC9, ANK2, ID3, FARP1, NGEF, UCP3, IQSEC1, ARHGEF19, ID4, CLDN10, PLIN3, CHST1,
LYPD6, VEGFA, MSI1, KCNN3, PRR18, ARAP2, DBP, NPEPPS, FICD, FGD6, CYTH1, PSAT1, RHOU, LAMA2, PNPLA7, TMOD2, GRINA, EPB41L5, CYB5B, HDHD2, DPY19L3, FAM171A1, NDP, SOD1, H2AC19,
ADGRG1, SLC25A33, SVIP, PAQR7, ST3GAL4, PRR35, IFTAP, DHTKD1, ELOVL5, HIVEP3, SLC26A1, DERL1, WWC1, AHCYL1, RGMA, CADM1, TNFRSF19, TMBIM1, PHKG1, ARHGEF12, TMEM229A, MTUS1, AKT2, WNK1, SEMA6D,
GPR37, GLDC, LPCAT3, TRPS1, ECHDC1, STT3B, SLC6A11, CNTFR, ENTPD2, AK4, FRMD4A, KCTD5, PVRIG, PHGDH, GLUL, SMPD2, SLC20A2, EMC8, SNAPIN, MTX3, CHCHD10, DHRS1, FAM13C, DNAAF9, HSPB8,
MANSC1, GPM6B, PPP1R1B, RREB1, ADAM23, ZMYM6, ASS1, SREBF2, LPAR1, CROT, DDAH1, PCYT2, GNA13, GAMT, ARHGAP5, TRIL, EPHX1, LONRF3, SETD3, PRELP, SLC1A2, USP6NL, THRSP, INPPL1, CAPN2,
TFRC, GAPDH, RNASE13, ABAT, ETFA, LAMA3, GLUD1, TSPAN7, SKIDA1, EMX2, GPC4, FABP5, CLU, PHYHIPL, CCHCR1, C9orf152, ABCB9, GRIN2C, LNPEP, MGLL, PINK1, SORCS2, NR2E1, MAPK4, FXYD1,
BAG3, PTTG1, PNP, GAREM1, CCDC50, USP54, PLEKHG1, LGR4, TKT, DISP3, SASH1, CENPB, TLR3, PCDH1, DTNA, CEP15, TENM3, MAT2A, DCLK1, TOM1, CCDC13, NAAA, COPZ2, FARS2, CDHR4,
NUDT3, CXCL14, PEA15, C22orf15, OAT, MICALL1, PFKM, WASHC2C, BLTP2, NWD1, SLCO1C1, GFAP, TTYH1, JUP, TLCD4, CCDC136, APOE, MSI2, EFHD1, COLGALT2, FJX1, HSPA2, SLC7A11, SLC29A2, RCAN2,
SELENOP, ZFYVE21, GRK3, DAB1, FAM181B, SPARCL1, ATL2, MAP4, MYORG, RGS6, FGFRL1, DOK7, ZNF106, GLI3, CCDC190, ST6GALNAC5, IRAK2, FADS1, SIK3, RORB, NHERF1, CCN1, PLA2G6, PAQR4, IGFBP5,
DOCK7, PHLPP1, C10orf62, WASF3, CEP85L, RAB29, APPL2, ACSS2, H1-2, MGAT5, PHF20, TIFA, SDHA, HTRA1, SIRPA, LGI4, OXCT1, MAP2K6, SPTBN1, GNAO1, ANKH, MRAS, TSC22D4, TSPAN15, RABEP1,
GATAD1, SLC1A3, ABR, PMM1, SNTA1, HERC6, CSDC2, AGPAT3, RPP38, NACC2, B3GALT5, PGAM1, CTXND1, SLC20A1, PLEKHA7, MMD2, PLAAT3, TIAM2, TTC38, DUSP1, ERBIN, FMO5, RRM2B, POLR3H, C1QTNF5,
MCC, VWA8, GPR37L1, CLUH, LFNG, NDRG2, SLC25A34, DECR1, SRGAP3, CCDC80, PCDHGC5, ID2, TFCP2L1, ACO2, ATP1B2, RBP1, FAM107A, ARHGEF26, DKK3, SLC3A2, HACD3, BCL2, GCA, CD47, HACD2,
PLEKHB2, HMGN3, PPFIBP2, HMGCR, MACF1, PYGB, MYO6, PEDS1, TPMT, CHRDL1, LGALS3BP, NRCAM, SNED1, ALDH1L1, MCUR1, RETSAT, CPE, CTNNA1, DHX32, BHLHE40, ATXN7L1, NADK2, ABHD3, KLHDC7A, GPM6A,
PRNP, TXNDC5, NTRK2, FASN, NDUFS5, DNAI1, ALDOC, FBRSL1, KIF1C, PTPN13, SLC39A12, TXNIP, LIX1, OGDH, TAGLN3, ASB8, EFEMP1, FGF1, ECI1, GASK1A, SLC48A1, LRRC51, DMTF1, MOBP, CORO2B,
B3GALT1, CKAP5, LIPE, ARRB1, HLF, SLC6A1, SLC25A18, PREX2, PSD2, ASPH, RAB11FIP4, NPHP3, IGFBP2, GABRA4, HK1, TPI1, MGST1, MTNR1B, IL33, MSMO1, IDH2, PLEKHA1, HDHD5, CSRP1, CHCHD3,
PFN2, HYAL1, LIMCH1, LRIG1, GRM3, APLN, CLMN, SFRP1, DBNDD2, PAX6, SFT2D2, CTSF, RPP14, EPHB1, NDUFA10, FMN2, PM20D1, NEK7, GPT, NXPE4, SGCB, STAT2, KCTD6, LXN, NKAIN4,
NOTCH2, GSTK1, ECI2, BTBD17, ELOVL2, STON2, PIK3IP1, ACSS1, PARP4, PIGQ, TPCN1, INSIG1, SEMA4B, IGSF11, BHLHE41, ACADL, CMTM5, MPV17L2, ACAA2, PYGM, ADD3, PLPP3, SLC13A5, FDFT1, IGDCC4,
ANKRD40, SLC30A9, LDLR, LRP4, SMO, CTSO, FGFR3, AGL, OLFML1, CLASP2, BBS2, SCG3, SARAF, PPEF2, FAM171B, MAST4, NR3C2, HIPK2, SORBS3, HEPACAM, AMIGO1, COLQ, RASSF2, PRDX5, ANXA5,
HDAC8, VDAC2, RAPGEF3, EFCAB14, EMP2, CELSR1, NKX6-3, MID2, ZHX1, PRDX1, PDP2, PDGFRB, PTGES, TMC7, LIN7C, BMPR1B, PTCH1, CD63, SNAPC5, AASS, MICAL2, LAP3, LRRC58, FKBP10, DGLUCY,
ADAMTS9, ZNF438, SLC27A1, FNBP1, FOS, ACOT11, FAH, PLCD4, C1orf198, GPAM, PAPSS2, PADI2, ACSBG1, CKB, KCTD14, CBS, GHRL, SLC4A4, PTAR1, DDT, GPR146, FAM163A, AGTRAP, GRAMD2B, MYO18A,
FADS2, GPD2, TOM1L2, KCNA2, TMEM47, CA2, GJA1, EPHX2, S1PR1, PFKFB4, EPS15, MEGF10, FZD7, PDK2, PLD2, NTSR2, TTYH3, KIF1B, ARHGEF4, KCNJ10, GDF10, TOR1AIP1, MMUT, OSBPL9, CYP51A1,
ACADVL, INPP5A, FERMT2, PLA2G7, SORT1, PARVA, DRC8, DHRS3, MAOB, KIDINS220, SLC14A1, TLCD1, GABBR1, UGP2, SLC1A4, ATP13A4, CRB2, CCDC18, ACSL6, NRBP2, PDK4, TRIM9, LHX2, SLC15A2

Gene set: GSE210580_4_v_6_rag2_mouse
astrocyte control pair cerebral cortex rag2 sex male vs opc ko pair cerebral cortex rag2 / sex male (RummaGEO, )
Study: GSE210580
Link: https://rummageo.com/term-search?q=GSE210580
